Organism: Homo sapiens
Source: CM4AI KOLF21J CRISPRi Gene Perturbation Atlas, Harmonizome

Up-regulated genes (231):
ABCB11, ABCG8, ACAD8, ACSL1, AJUBA, ALB, ANAPC2, ANGPTL5, ANKRD63, ANXA10, AP5S1, APOF, ARL11, ASAH1, ASB9, ASCL3, ATG4D, AVP, B3GALT2, BRMS1, C10orf90, C11orf52, C1QTNF9B, C20orf202, C20orf203,
C2CD4A, C6orf118, CA5A, CA7, CA8, CACNA2D2, CALHM5, CAMLG, CAPN9, CARNS1, CASQ1, CATSPERD, CATSPERH, CCDC177, CCR1, CCR4, CCR6, CCR9, CD160, CD6, CDH22, CELA2B, CFAP119, CHL1, CIMAP1D,
COL15A1, CRIP2, DCAF8L2, DDX53, DEPDC7, DGCR6, DMP1, DMRT1, DNAJC14, DPH3, DRC7, ELAVL4, ELOVL3, EPOP, ERG, FAM228A, FH, FMN2, FMR1NB, FOXR1, FXYD3, FYB1, GABRR1, GABRR3, GCOM1,
GEMIN5, GFRA3, GIP, GPR12, GPR26, GPRC6A, GREM1, GUCY2F, HIPK4, HK3, HLA-DQA1, HLF, HMGB4, HNRNPUL1, HP, HRH4, HTR3E, IER5L, IFI27, IGFBP5, IGSF10, IL12A, IMP3, ISLR, ITGAD,
KCNE4, KCNH3, KCNJ2, KCNMB4, KCNRG, KLF1, KLF9, KLHL31, KNG1, KRT86, LCN15, LECT2, LHCGR, LOXL4, LPAR5, LRRC15, LRWD1, LTB4R2, LY6L, MBNL1, MCUR1, MGAM, MINDY4B, MORC4, MRPL53,
MRPS33, MS4A13, MUC5B, MUCL3, MYH7B, NACAD, NAT16, NFAM1, NGLY1, NKX2-2, NKX2-6, NOL3, NPFF, NPIPA8, NUDT15, OCM, OCSTAMP, OR2F1, OSGEPL1, OTX1, OVOL3, OXGR1, PABPC1L2B, PABPC4L, PARVG,
PCDH19, PCDHA11, PCDHB15, PEAR1, PEX39, PHLPP2, PHOSPHO1, PKDREJ, PKHD1L1, PLA2G2C, PLAAT3, PLGLB2, PLPP4, PLPPR2, PPEF2, PPM1L, PROZ, R3HDML, RANBP3L, RAPGEF2, RFPL2, RNASE1, RND1, ROM1, RPP30,
RS1, RSPH6A, RTL9, S100A2, SAA1, SEL1L2, SERPINB1, SERPINC1, SERTM2, SIGLEC11, SLC10A5, SLC11A2, SLC22A14, SLC22A9, SLC25A45, SLC26A1, SMKR1, SMYD1, SNX31, SOSTDC1, SOWAHA, SP6, SPINK14, SRD5A1, STAR,
SUSD2, TAF7L, TBX6, TENT4B, TEX48, THSD8, TM4SF20, TMC2, TMEM176A, TMEM212, TMEM213, TMEM233, TMEM35A, TMEM35B, TMEM88, TMOD4, TNFSF10, TREH, TRIM63, TRIO, TSGA13, TSPAN15, TSPAN18, TWIST2, UBA5,
UBE2QL1, XCR1, ZBTB16, ZDHHC11B, ZNF582, ZNF835

Silenced gene: GID4
